# CPC003 VCAP 24H-fenretinide-10.0

Organism: Homo sapiens
Source: Enrichr library LINCS L1000 Chem Pert
Set type: genes differentially expressed after treatment with a drug or compound
Resource: https://clue.io/

Up-regulated or higher (163):
BTBD7 PTMA AVIL CAD IER3 ABCA1 TCTN3 DLGAP2 PKP3 LHX1 CD4 WSB1 PRY IMPG1 MDN1 FN1 TEX41 ADCY9 PGGHG SLC30A10 APIP POU3F2 HADHA ANXA2P1 TAFAZZIN
CCKBR RNF167 RNMT NFIB GATA3 INO80B JPT2 ATRAID MAMLD1 KERA CROCCP3 TAPBPL NCR1 MMP2 GNRHR SLC29A1 NPHP4 ASB4 MEAK7 APEH XK IFNA14 GRID2 BMP3 KIAA0319L
PNOC HOMER2 OSBPL7 TOMM34 CCND2 CLCNKB CD81 PLCE1 GAPDH KHDRBS3 EP300 ERGIC3 NFATC3 KAZN CPD LCN2 AASS KAT7 PTGDR CBLL1 CETN1 POLR2I LAP3 NPRL3 TMEM258
RETREG2 TAX1BP1 PTPRF KHDRBS1 HEMK1 AAGAB DDB1 CAST H4C1 ADH5 PSG3 ITGA10 NPAS2 HSPH1 TMEM161A UGDH COQ8A MTF2 CCDC25 INTS9 GFUS CEP170 HNF4G WASHC3 MACF1
APOBEC3G PAGR1 RNASEH2A NRF1 MAP4K5 PRKX PPP6R1 LMO4 ARID4B IFNA2 MBNL1 CAPRIN1 SPINK2 FKBP1A AMZ2 MOG LAMA4 PRKCH ASPN GNL3L GTSE1 KLHL35 CLN3 ARHGAP12 GTPBP8
CEP97 PLSCR2 ANKRD12 P2RY13 SOS2 GPRASP3 KNG1 CEP76 AKR1C3 SRC PNLIPRP1 KCNK15 CRB1 PATJ MYCBP KDM4A ABI2 MVB12B NUDT9 CACYBP LHCGR DICER1 DHX9 PPP2R5D MYLK
LOXL1 SOD2 PAX4 ECPAS COCH MELK DUSP7 PTK2B BNC2 HDGFL3 CYP2C9 HSP90B1 P2RX5

Down-regulated or lower (58):
- ADAMTS9 (ADAM metallopeptidase with thrombospondin type 1 motif 9)
- ADRB2 (adrenoceptor beta 2)
- AFF1 (ALF transcription elongation factor 1)
- AKR1C1 (aldo-keto reductase family 1 member C1)
- APOA1 (apolipoprotein A1)
- APOC4 (apolipoprotein C4)
- ARPP19 (cAMP regulated phosphoprotein 19)
- B9D2 (B9 domain containing 2)
- BCLAF1 (BCL2 associated transcription factor 1)
- CACNA1A (calcium voltage-gated channel subunit alpha1 A)
- CAPRIN2 (caprin family member 2)
- CASP2 (caspase 2)
- CAST (calpastatin)
- CCL5 (C-C motif chemokine ligand 5)
- CD2BP2 (CD2 cytoplasmic tail binding protein 2)
- CD40 (CD40 molecule)
- CEACAM7 (CEA cell adhesion molecule 7)
- CEP83 (centrosomal protein 83)
- CHL1 (cell adhesion molecule L1 like)
- CLINT1 (clathrin interactor 1)
- CPNE3 (copine 3)
- CSTF1 (cleavage stimulation factor subunit 1)
- CTBP2 (C-terminal binding protein 2)
- CYTL1 (cytokine like 1)
- DHRS2 (dehydrogenase/reductase 2)
- DNAJC4 (DnaJ heat shock protein family (Hsp40) member C4)
- DPYD (dihydropyrimidine dehydrogenase)
- EHMT1 (euchromatic histone lysine methyltransferase 1)
- EXTL1 (exostosin like glycosyltransferase 1)
- FAM163A (family with sequence similarity 163 member A)
- FERMT2 (FERM domain containing kindlin 2)
- FXR1 (FMR1 autosomal homolog 1)
- HFE (homeostatic iron regulator)
- HLA-DMA (major histocompatibility complex, class II, DM alpha)
- HLF (HLF transcription factor, PAR bZIP family member)
- HLTF (helicase like transcription factor)
- HNRNPM (heterogeneous nuclear ribonucleoprotein M)
- ILK (integrin linked kinase)
- KCND2 (potassium voltage-gated channel subfamily D member 2)
- KIF14 (kinesin family member 14)
- MMP1 (matrix metallopeptidase 1)
- NOLC1 (nucleolar and coiled-body phosphoprotein 1)
- PLEKHJ1 (pleckstrin homology domain containing J1)
- PLXND1 (plexin D1)
- PRB1 (proline rich protein BstNI subfamily 1)
- PRKACA (protein kinase cAMP-activated catalytic subunit alpha)
- PTGS1 (prostaglandin-endoperoxide synthase 1)
- PUM2 (pumilio RNA binding family member 2)
- QTMAN (queuosine-tRNA mannosyltransferase)
- RETREG2 (reticulophagy regulator family member 2)
- RPS6 (ribosomal protein S6)
- ST3GAL5 (ST3 beta-galactoside alpha-2,3-sialyltransferase 5)
- UBE3C (ubiquitin protein ligase E3C)
- YJU2 (YJU2 splicing factor homolog)
- ZNF821 (zinc finger protein 821)
- ZNF83 (zinc finger protein 83)
- ZNF862 (zinc finger protein 862)
- ZNF91 (zinc finger protein 91)
